EEIG1
Homo sapiens, CM4AI KOLF21J CRISPRi Gene Perturbation Atlas, Harmonizome

Up-regulated genes (261):
ITSN1, THEM5, ECM1, TP53I13, GJD4, GRB14, SPEF1, TTBK1, ALOX12B, XCR1, MYPN, ZNF534, PCDH8, FLVCR2, GLUD2, AKR1D1, GLYATL2, OSER1, FCAR, PCDHAC2, RLBP1, NFILZ, S100G, TNS4, MYOCOS,
IL19, LOC124906892, GATA5, ZWILCH, SAA4, PERP, DET1, PXT1, C3orf80, PRR4, OR56A3, PCDHGB1, VCX3A, SPMIP9, CD6, LMO3, NAPG, IHO1, BCL2, NDUFC2, ZNF638, COMMD8, C9, CCDC85A, PRSS35,
MYH7B, GPR108, ACCS, ARFGEF1, SHE, ERAS, TCAF2, GOLGA8R, ITGB3, MBOAT4, HLA-DPA1, OXGR1, CLCC1, GSTA1, PYCR1, CYLC1, ZAR1L, EOMES, NLRP5, ASPSCR1, SLC18A2, PFDN6, MLANA, SMPD1, PDYN,
SYCP2, PCDHA1, MYL10, SKOR2, DDX56, USF3, DMBT1, AGTR1, PNMA8B, MSH6, LRRC2, PIWIL3, TEX13C, GOLGA6A, SLC36A4, HFM1, LRRC74B, NIBAN3, ANKRD55, SKOR1, CMPK2, NR4A3, TLCD2, P2RY2, PDCL3,
STK4, EXTL1, CHIC2, CFAP45, ACR, PCDHB10, GAL3ST2, CYBB, SLCO2B1, GATA4, RUNX3, SCMH1, PSMD2, GBP6, NOX1, NAPSA, CXCR4, PIWIL2, COMT, ALOX5AP, EVC2, VILL, SLC52A1, EIF4A3, POTEI,
MDFIC2, WAC, LRRC38, HELT, TEX29, CSF2RA, INHBB, ANKDD1B, AWAT1, NPIPA7, PODN, H2BC1, ANKHD1, VPREB3, ANKRD34A, KRT80, NKAIN3, LYSMD3, GNA15, CDK6, KISS1, BTNL9, PRELP, CD68, C9orf152,
ZDHHC13, OR14A16, IGFL3, POLA1, TMEM176A, LURAP1L, FXYD5, ACOT4, PJVK, NAP1L4, REC114, ASB12, CCN3, SUCO, CNTF, SPATA22, PRPF38B, MAGEA2B, DYNAP, NLRC3, AP4E1, FABP12, RNF222, PNKD, DQX1,
AMDHD1, HBA1, HBM, DLX2, TMEM47, CHCHD4, RAD21, ASB5, WFDC10B, PSMD13, DUOX2, LPO, PHOX2A, NXPH4, CIMIP7, BSND, TRPV2, ADRB1, TNFSF15, RSPH4A, MUC22, TSSK3, GPN2, CD5, SACK1H,
UGGT2, TRPM2, LYPLAL1, CH25H, H1-6, OXNAD1, CALML5, TPTE, CCDC30, CD99, FOXR1, LEMD3, SLC45A2, GUCY1A1, PRICKLE4, IRF8, TAS2R5, ZNF576, MSI1, NUTM2B, ABR, NXPE1, FOXE3, FGD4, C9orf57,
COPS5, ZNF703, CP, ARHGAP1, INSL6, PF4V1, TUSC1, NTN5, LHB, CUL3, HSD17B4, NOG, FGF7, CREB1, OR56A1, NUDT7, TXLNB, LRBA, FBXW4, FAM90A20, SPHK2, UGT1A8, ST6GALNAC2, PGPEP1L, TERF2,
BTNL2, MAP3K7CL, OR8A1, MYH13, ENPP3, BRIX1, STAB1, DEPDC1B, CHCT1, ZFP91, LRFN2
